# Liver RNA M20 Module (Royalblue) PMID26900923

Organism: Mus musculus
Source: Enrichr library HDSigDB Mouse 2021
Set type: gene signatures collected for Huntington's disease research
Resource: https://www.hdinhd.org/

Genes (120):
- Adam33 (a disintegrin and metallopeptidase domain 33)
- Adamts16 (ADAM metallopeptidase with thrombospondin type 1 motif 16)
- Agrn (agrin)
- Ahnak (AHNAK nucleoprotein)
- Ano9 (anoctamin 9)
- Anxa13 (annexin A13)
- Ap1m2 (adaptor protein complex AP-1, mu 2 subunit)
- Bdkrb2 (bradykinin receptor, beta 2)
- Bicc1 (BicC family RNA binding protein 1)
- Bicdl2 (BICD family like cargo adaptor 2)
- Ccdc198 (coiled-coil domain containing 198)
- Cfap69 (cilia and flagella associated protein 69)
- Cftr (CF transmembrane conductance regulator)
- Chrnb1 (cholinergic receptor nicotinic beta 1 subunit)
- Chst8 (carbohydrate sulfotransferase 8)
- Cldn6 (claudin 6)
- Cldn7 (claudin 7)
- Cldn8 (claudin 8)
- Cnksr1 (connector enhancer of kinase suppressor of Ras 1)
- Ctnnd2 (catenin delta 2)
- Cttnbp2 (cortactin binding protein 2)
- Dab1 (disabled 1)
- Ddit4l (DNA-damage-inducible transcript 4-like)
- Dpysl4 (dihydropyrimidinase-like 4)
- Dtna (dystrobrevin alpha)
- Dusp18 (dual specificity phosphatase 18)
- Egflam (EGF-like, fibronectin type III and laminin G domains)
- Ehf (ets homologous factor)
- Elovl7 (ELOVL fatty acid elongase 7)
- Enah (ENAH actin regulator)
- Enkur (enkurin, TRPC channel interacting protein)
- Epb41l4a (erythrocyte membrane protein band 4.1 like 4a)
- Epcam (epithelial cell adhesion molecule)
- Epn3 (epsin 3)
- Esrp1 (epithelial splicing regulatory protein 1)
- F2rl1 (F2R like trypsin receptor 1)
- Fam13c (family with sequence similarity 13, member C)
- Foxj1 (forkhead box J1)
- Frem2 (Fras1 related extracellular matrix protein 2)
- Fut2b (fucosyltransferase 2B)
- Fxyd3 (FXYD domain-containing ion transport regulator 3)
- Gabbr1 (gamma-aminobutyric acid type B receptor subunit 1)
- Gas6 (growth arrest specific 6)
- Gipc2 (GIPC PDZ domain containing family, member 2)
- Glis2 (GLIS family zinc finger 2)
- Gprc5b (G protein-coupled receptor, family C, group 5, member B)
- Grhl2 (grainyhead like transcription factor 2)
- Hkdc1 (hexokinase domain containing 1)
- Igdcc4 (immunoglobulin superfamily, DCC subclass, member 4)
- Igsf9 (immunoglobulin superfamily, member 9)
- Il17re (interleukin 17 receptor E)
- Ildr1 (immunoglobulin-like domain containing receptor 1)
- Itgb4 (integrin beta 4)
- Kcnab1 (potassium voltage-gated channel, shaker-related subfamily, beta member 1)
- Kcne3 (potassium voltage-gated channel, Isk-related subfamily, gene 3)
- Kcnk1 (potassium channel, subfamily K, member 1)
- Kcnma1 (potassium large conductance calcium-activated channel, subfamily M, alpha member 1)
- Kcnn4 (potassium intermediate/small conductance calcium-activated channel, subfamily N, member 4)
- Kif12 (kinesin family member 12)
- Klc3 (kinesin light chain 3)
- Klf5 (Kruppel-like transcription factor 5)
- Krt19 (keratin 19)
- Lamc2 (laminin, gamma 2)
- Lamc3 (laminin gamma 3)
- Lrrc1 (leucine rich repeat containing 1)
- Lrrn1 (leucine rich repeat protein 1, neuronal)
- Macc1 (metastasis associated in colon cancer 1)
- Mapk13 (mitogen-activated protein kinase 13)
- Me3 (malic enzyme 3, NADP(+)-dependent, mitochondrial)
- Mmp11 (matrix metallopeptidase 11)
- Mmp7 (matrix metallopeptidase 7)
- Mtcl1 (microtubule crosslinking factor 1)
- Mtmr11 (myotubularin related protein 11)
- Myo5c (myosin VC)
- Nipal2 (NIPA-like domain containing 2)
- Nme5 (NME/NM23 family member 5)
- Odad1 (outer dynein arm docking complex subunit 1)
- P2rx6 (purinergic receptor P2X, ligand-gated ion channel, 6)
- Pak6 (p21 (RAC1) activated kinase 6)
- Pdzk1ip1 (PDZK1 interacting protein 1)
- Pitpnm3 (PITPNM family member 3)
- Pkhd1 (polycystic kidney and hepatic disease 1)
- Plcd3 (phospholipase C, delta 3)
- Plekhs1 (pleckstrin homology domain containing S1)
- Plet1 (placenta expressed transcript 1)
- Ppp2r2b (protein phosphatase 2, regulatory subunit B, beta)
- Prr15l (proline rich 15-like)
- Rab25 (RAB25, member RAS oncogene family)
- Rab27b (RAB27B, member RAS oncogene family)
- Rap1gap (Rap1 GTPase-activating protein)
- Rasef (RAS and EF hand domain containing)
- Rasl10a (RAS-like, family 10, member A)
- Rassf9 (Ras association (RalGDS/AF-6) domain family (N-terminal) member 9)
- Scara3 (scavenger receptor class A, member 3)
- Sctr (secretin receptor)
- Sema5a (sema domain, seven thrombospondin repeats (type 1 and type 1-like), transmembrane domain (TM) and short cytoplasmic domain, (semaphorin) 5A)
- Sgpp2 (sphingosine-1-phosphate phosphatase 2)
- Sh3bp4 (SH3-domain binding protein 4)
- Shc2 (SHC (Src homology 2 domain containing) transforming protein 2)
- Slc12a8 (solute carrier family 12 (potassium/chloride transporters), member 8)
- Slc44a4 (solute carrier family 44, member 4)
- Slc4a3 (solute carrier family 4 (anion exchanger), member 3)
- Slc5a1 (solute carrier family 5 (sodium/glucose cotransporter), member 1)
- Sphk1 (sphingosine kinase 1)
- Spint1 (serine protease inhibitor, Kunitz type 1)
- Spp1 (secreted phosphoprotein 1)
- St14 (suppression of tumorigenicity 14 (colon carcinoma))
- Syngr1 (synaptogyrin 1)
- Syt7 (synaptotagmin VII)
- Thsd4 (thrombospondin, type I, domain containing 4)
- Tmem229a (transmembrane protein 229A)
- Tmem45a (transmembrane protein 45a)
- Tppp (tubulin polymerization promoting protein)
- Trpm4 (transient receptor potential cation channel, subfamily M, member 4)
- Tspan8 (tetraspanin 8)
- Ttll10 (tubulin tyrosine ligase-like family, member 10)
- Veph1 (ventricular zone expressed PH domain-containing 1)
- Vil1 (villin 1)
- Wdr72 (WD repeat domain 72)
- Wnk2 (WNK lysine deficient protein kinase 2)

Study: PMID:26900923
